Organism: Homo sapiens
Source: Enrichr library LINCS L1000 Chem Pert
Set type: genes differentially expressed after treatment with a drug or compound
Resource: https://clue.io/

Up-regulated or higher (62):
- RAB2A (RAB2A, member RAS oncogene family)
- WASHC3 (WASH complex subunit 3)
- ISG20 (interferon stimulated exonuclease gene 20)
- MTCL1 (microtubule crosslinking factor 1)
- ANKRA2 (ankyrin repeat family A member 2)
- HTR5A (5-hydroxytryptamine receptor 5A)
- SYNRG (synergin gamma)
- ITGB1BP1 (integrin subunit beta 1 binding protein 1)
- DOCK6 (dedicator of cytokinesis 6)
- ANKRD12 (ankyrin repeat domain 12)
- DNMT1 (DNA methyltransferase 1)
- C2CD5 (C2 calcium dependent domain containing 5)
- CEP76 (centrosomal protein 76)
- CCND2 (cyclin D2)
- ACAA2 (acetyl-CoA acyltransferase 2)
- DPT (dermatopontin)
- LOC220594
- CLU (clusterin)
- COPS8 (COP9 signalosome subunit 8)
- CD81 (CD81 molecule)
- TJAP1 (tight junction associated protein 1)
- PPP6R1 (protein phosphatase 6 regulatory subunit 1)
- BTF3P11 (basic transcription factor 3 pseudogene 11)
- NCR3 (natural cytotoxicity triggering receptor 3)
- NBR1 (NBR1 autophagy cargo receptor)
- AP1S1 (adaptor related protein complex 1 subunit sigma 1)
- EP300 (EP300 lysine acetyltransferase)
- MAP3K11 (mitogen-activated protein kinase kinase kinase 11)
- COLGALT2 (collagen beta(1-O)galactosyltransferase 2)
- CPD (carboxypeptidase D)
- ADCY2 (adenylate cyclase 2)
- LHFPL6 (LHFPL tetraspan subfamily member 6)
- PAX4 (paired box 4)
- EXOSC4 (exosome component 4)
- MIIP (migration and invasion inhibitory protein)
- RNMT (RNA guanine-7 methyltransferase)
- IGHM (immunoglobulin heavy constant mu)
- CYP2E1 (cytochrome P450 family 2 subfamily E member 1)
- COPZ1 (coat protein complex I subunit zeta 1)
- ACTL7A (actin like 7A)
- MAP2K2 (mitogen-activated protein kinase kinase 2)
- SFRP1 (secreted frizzled related protein 1)
- CNTNAP2 (contactin associated protein 2)
- APOBEC3A (apolipoprotein B mRNA editing enzyme catalytic subunit 3A)
- APC2 (APC regulator of Wnt signaling pathway 2)
- CAPG (capping actin protein, gelsolin like)
- ARHGAP22 (Rho GTPase activating protein 22)
- GRN (granulin precursor)
- PLCE1 (phospholipase C epsilon 1)
- CLN3 (CLN3 lysosomal/endosomal transmembrane protein, battenin)
- ADH5 (alcohol dehydrogenase 5 (class III), chi polypeptide)
- COPS7B (COP9 signalosome subunit 7B)
- ATP5PF (ATP synthase peripheral stalk subunit F6)
- MTMR7 (myotubularin related protein 7)
- MEAK7 (MTOR associated protein MEAK7)
- CACNA1I (calcium voltage-gated channel subunit alpha1 I)
- KLHL26 (kelch like family member 26)
- DECR2 (2,4-dienoyl-CoA reductase 2)
- ACLY (ATP citrate lyase)
- RELB (RELB proto-oncogene, NF-kB subunit)
- CAPRIN1 (cell cycle associated protein 1)
- ENDOU (endonuclease, poly(U) specific)

Down-regulated or lower (22):
ADRA1A, ARFRP1, ARHGAP25, ARHGEF7, ATP5MG, BAZ2A, CALM1, CDH8, CEP83, DAB1, GCAT, GOLPH3L, JADE2, LILRB3, LINC00588, MACF1, MAMLD1, NTRK2, PRLH, SNTB2, SQSTM1, WIPI1

Gene list: CPC005 A375 6H-calcipotriol-10.0
